# A549 PCI-34051 10UM 72H

Organism: Homo sapiens
Source: Enrichr library Sciplex Drug Perturbation Signatures 2025
Set type: genes differentially expressed after treatment with a drug or compound
Resource: https://jaspar.elixir.no/

Up-regulated or higher (500):
NT5C2, SHLD1, CUL4A, SEC23IP, IL1R1, YLPM1, DDX52, LRBA, OPHN1, LURAP1L, EZH1, DHCR24, ITM2B, FBXL17, NTN4, SPPL2A, MAPK6, DNAJC7, SH3D19, ARL4C, GCNT3, PHF20, BAZ2B, XIAP, ACTR2,
ERBIN, DHRS3, NPAS2, ZCCHC2, INTS6, PCSK5, TANK, CASK, MARCHF7, NUMB, THSD7A, KPNA1, PHGDH, PDZD8, MELTF, CUEDC1, RNF19A, DSCAM, TNS3, LMCD1, P4HA1, GPX2, CNTN1, CAMSAP2, TRIP12,
SAMD12, PCDH9, AFF4, PAQR5, ARFGEF1, ABCC1, FAM107B, WWP2, LRRC23, DNAAF9, BCL6, ARHGAP18, PTPRK, FGL1, ATP2A2, HOMER2, TGOLN2, SMC6, PON2, ANXA4, TCAF1, SPINT2, NOSTRIN, EGFR, POU2F1,
SGPP1, MAP2K3, ADGRE5, KCMF1, SLC20A2, GALM, SRR, CPLANE1, MAST2, MAML3, CTSD, CAND1, FAABTP, PTGS2, PIK3C2A, EXOC6B, TRPM7, PROC, ST6GALNAC3, SMIM14, HSD17B14, ERC2, PTPRJ, PIGU, ANKRD27,
CACNA1D, DIAPH1, UBTD2, HLCS, SLC6A6, ENOSF1, UBXN2A, TM4SF20, CORO1C, BNIP2, C2CD5, HIP1, STAT3, BMPR1B, LRRK2, CHD1, LINGO2, AGFG1, DNAJC11, SLC30A5, SLC35F5, NFKBIA, GRB14, FDFT1, NQO1,
ARHGAP26, EXOC6, EIF4G3, ELMO1, RASEF, CSNK1D, EDARADD, REEP3, ADAM9, PTGR1, LOXL2, MBNL2, GOLM1, GDPD1, ATXN3, RHOA, CLMN, TRPC1, SERINC5, FHIT, CBFA2T2, RUNDC1, SLC2A13, CYSTM1, UBE3A,
ANK3, BMP6, TGIF1, PLPP3, NFAT5, ZCCHC7, ETF1, GPCPD1, NCKAP1, GABPB1, SLC23A1, PITPNC1, ESYT2, ARHGEF28, SLC35B4, PRKAR1B, EGLN1, GDF15, ATXN1, GARRE1, DNAH14, FKBP3, QPCT, DHX30, WWOX,
HMGCS1, KTN1, ZSWIM5, NEDD4, UBASH3B, PTPRF, MAP3K2, IRAK2, TBC1D8, LPGAT1, MUSK, RBFOX3, GSPT1, ATXN2, LRMDA, GEN1, AKT3, GLS2, SMURF1, STK39, PLPP1, ADAM23, MRPL48, PLCXD3, MACF1,
TACC2, ADAM17, ELL2, AGO2, LDLR, EFNA5, AK3, PLA2R1, CLIP2, DENND4C, NRG1, TOM1L2, SMOC1, ENSA, APP, CLU, RGS20, AMIGO2, N4BP2L2, PEAK1, CPEB4, SMARCA1, YAP1, VPS13C, RABGAP1,
TAOK3, BPTF, CNTNAP3B, WDFY1, GRN, SPIRE1, BAIAP2L1, PTPN3, WDFY2, MAGI2, NAPEPLD, IBTK, UNC13A, ZNF217, FAM177A1, ITGA10, TIPARP, ANKRD44, AQP3, CREBBP, MRPS11, IRF2BPL, NCEH1, UTRN, SLC25A37,
MGLL, TACC1, TMEM156, WNK1, CHGB, PRG2, SLTM, QKI, PAPSS2, UNK, TSPAN4, FGG, TPM4, ACYP2, TMPRSS4, PLEKHG2, WRN, COL4A3, MKLN1, SUCLA2, SIPA1L1, RTN4, MEF2D, ETNK1, CNNM1,
SEL1L3, GNPTAB, LPP, SERPINE1, ATP6V0A1, UBAP1, CST1, FOXO1, ETV6, TNFSF15, SKIL, ABCC3, PCDHB16, ARL3, UEVLD, PHLPP1, ITSN2, ABCC4, SEPTIN9, GCNT2, CNNM2, CP, IRF3, WWTR1, SUMF1,
ZFYVE9, SH3PXD2B, UGDH, BIRC6, MYO1D, ANO6, CDK19, ATOSA, ZSWIM7, TRA2A, SYNE2, MON2, FGD6, ITGAV, SRPX2, LIPH, CXXC1, SLC25A13, LDLRAD4, SEZ6L2, SQSTM1, NEBL, TPD52L1, PCBD2, CADM2,
TMC5, ZZZ3, PDE8A, COL5A2, MUC13, PHACTR4, AGPAT3, OSGIN2, PACS1, PPP6R3, ST3GAL6, MAP3K8, USP33, RPRD2, ARHGAP5, DENND4A, NR4A2, AKR1B1, AHI1, RC3H2, ETV4, ZSCAN5A, PRXL2A, GRAMD1B, DIXDC1,
GALNT15, AFF1, VSIG10, SIK3, SREBF1, BCAS3, AKAP9, MTUS1, PLA2G4A, LRRFIP2, ANKRD17, SCD, CAPN8, TRIO, MCU, HIF1A, CSNK1A1, CREBRF, RELL1, CTSL, DDX17, ERRFI1, PER3, LHFPL2, TESC,
YWHAZ, TANC2, S100A4, NEK9, SYNJ2, TAF15, DOCK4, ITGB5, VMP1, VPS53, PEBP1, TM9SF3, AVL9, MIB1, TMEM87B, ITM2C, CLNS1A, LRP10, TFPI, NR4A1, PREPL, SPAST, SPAG9, URB1, PSEN1,
BCL2L1, PLD3, RNF145, PCNX4, MLF1, JUP, PTPN12, GART, CD46, PER2, MUC5B, NUDT5, VCL, IRS2, RICTOR, RASSF8, ZZEF1, STK24, TM4SF1, AMBRA1, TGFBR3, EPHX1, GALNT11, PRKAG2, ABCC2,
NIPSNAP2, SYTL2, LITAF, SREBF2, BHLHE40, ZFP36L1, POC1B, TNFRSF1A, MGA, RHPN2, KIAA0319L, PLOD2, ATP1B1, TMBIM6, ARL15, CUX1, H2AC6, MACROD2, ABHD2, UBL3, TUG1, B4GALT1, ZKSCAN1, TMEM245, PTPRS,
SUPT6H, CRK, NRIP1, SETBP1, SLC4A7, TAPBP, PLCB4, TERF2, ABTB3, MBNL1, AKR1C1, ZNF518A, BICDL1, PMEPA1, FMNL2, SOX4, PSME4, NPLOC4, CEP120, TPST1, ATP6V1D, CAPN2, NFX1, SPATA6L, CKAP4,
LMNA, DNM1L, PCED1B, DGUOK, HERC4, KLF7, AFG3L2, IER3, MTDH, CPEB2, PTPRA, NFATC3, MAPK1IP1L, LNX1, AHCYL2, SYMPK, PTBP3, GNE, RSPO3, SYT1, KANK1, YIPF4, PLAUR, IDI1, RAPH1

Down-regulated or lower (499):
AAK1, ABHD18, ABI2, ACTN4, ADAM10, ADGRG6, AFG2A, AGAP1, AGPAT5, AGR2, AHNAK, AKAP12, AKR1B10, AKR1C3, ALDH1A1, ALDH3A1, ALG8, AMOTL1, ANAPC16, ANKRD11, ANP32A, ANXA1, ANXA2, AOPEP, AP1S3,
ARHGAP11B, ARHGAP35, ARID1A, ARID1B, ASAP1, ASPM, ASTN2, ASXL1, ATAD2, ATAD2B, ATG7, ATP13A3, ATRN, AVPI1, B4GALT4, B4GALT5, BASP1, BCAS1, BICC1, BLM, BMPR2, BRCA1, BRCA2, BRI3BP, BSG,
BZW2, CA12, CABIN1, CACNA2D1, CADM1, CAMK2D, CASP8AP2, CASTOR2, CATSPERB, CBX3, CBX5, CCDC88A, CCND1, CCT3, CCT4, CCT6A, CCT7, CD44, CDK13, CDK6, CELF1, CENPE, CENPF, CENPP, CEP55,
CEP89, CERS6, CHCHD3, CLDN2, CLPTM1, CMIP, CNKSR3, COL27A1, COP1, COX8A, CPLX2, CPNE1, CRADD, CRTC3, CSGALNACT1, CST3, CTNNB1, CUL1, CUL3, CYTH3, DAPK1, DCAF6, DCBLD2, DDX46, DENND1A,
DENND5B, DGKD, DIAPH3, DNAJC5, DNM2, DOCK10, DSG2, DSPP, DYNC2I2, E2F3, EBF1, EEF2K, EIF2B3, EIF3A, EIF3I, EIF4G1, EIF5AL1, EIPR1, ELF2, EML4, ENO1, EPB41L5, EPN2, ERC1, ERI3,
ERICH1, ETHE1, EVA1C, EXT1, FAM13A, FANCI, FARP2, FARS2, FBXL20, FBXO16, FBXO17, FBXW7, FCHSD2, FLNA, FMN1, FNDC3B, FOXK1, FOXP1, FTH1, FTL, GABRB3, GALNT10, GALNT14, GAPDH, GCLC,
GDI2, GFOD2, GFPT1, GLG1, GLIS3, GMDS, GMPS, GNAQ, GNPDA1, GOLGA4, GOT2, GPATCH2, GPATCH8, GPBP1, GPC6, GPR135, GPR39, GRB2, GSK3B, GSR, GSTP1, GULP1, HACD2, HDGF, HDGFL3,
HDLBP, HEATR1, HIBCH, HJURP, HNRNPU, HP1BP3, HSP90AA1, HSP90AB1, HSPD1, HSPG2, ICE2, IGF1R, IGF2BP3, IGFBP3, IGFBP4, IMMP2L, INO80, IPO7, ITFG2, ITGB1, JMJD1C, JPT1, KANSL1, KATNBL1, KDM2A,
KIAA0753, KIF11, KIF14, KIF18B, KIF1B, KIF20B, KIF4A, KIFC3, KLHDC10, KMT2A, KNTC1, KPNA4, KPNB1, KRT18, KRT7, KRT8, KRT81, KSR1, KYNU, LAMC1, LASP1, LCLAT1, LDHA, LGR4, LIMCH1,
LIMD1, LOC112694756, LSM14A, MAGI3, MAP3K20, MAP7, MARK3, MED13L, MEGF9, MEIS2, METAP2, MGST1, MICAL3, MIS18BP1, MISP, MKI67, MLEC, MLLT3, MMAB, MMS22L, MORC4, MPG, MPRIP, MRPL13, MRPS35,
MRTFA, MRTFB, MSRB3, MTCL2, MTFMT, MUC5AC, MYO10, MYO19, MYO1B, MYO1E, MYO9A, MZT2A, NACA, NAP1L1, NASP, NCAPD2, NCOA3, NCOA7, NCOR2, NEB, NEMF, NF1, NFIA, NLK, NOP56,
NOP58, NPM1, NRCAM, NRP1, NSD2, NSD3, NTRK3, NUAK2, NUMA1, OLA1, PABPC1, PALLD, PAPPA, PARD3, PARD3B, PBRM1, PBX1, PCNX2, PCYOX1, PDCD11, PDE10A, PDE3A, PDE4B, PDE4D, PDIA4,
PFN1, PHF14, PHIP, PIAS1, PIP4K2A, PKM, PKP4, PLCH1, PLD5, PLEC, PLEKHA5, PLP2, PM20D1, POLA1, POLE2, POLK, POLR1A, POTEF, PPFIBP1, PPM1G, PPP1R12B, PPP3CA, PRC1, PRKCA, PRKCSH,
PRKDC, PRPF40A, PRR11, PRRC2C, PSMC4, PSMD14, PTGES2, PTK2, PTPRG, PUS7, R3HDM2, RAB10, RAD18, RBL1, RBL2, RBM26, RBM6, RBMX, RCOR1, RHOBTB1, RIC8B, RNASE12, RNF213, RNF34, RNF43,
RNFT2, ROBO1, RPL23, RPL23A, RPL27A, RPL28, RPL35, RPL37, RPL39, RPL4, RPL6, RPLP0, RPLP1, RPLP2, RPS12, RPS16, RPS19, RPS2, RPS20, RPS27A, RPS29, RPS3, RPS5, RPS8, RPSA,
RRBP1, S100A10, SCFD2, SCN8A, SDC1, SDCCAG8, SENP6, SF3A3, SF3B3, SGCD, SHANK2, SHTN1, SIL1, SIPA1L3, SKA2, SLC25A12, SLC25A5, SLC35E1, SLC45A4, SLC7A11, SLC7A7, SLX4IP, SMAD2, SMAD3, SMC4,
SMG6, SMURF2, SNAP25, SND1, SP3, SPATS2, SPC25, SPICE1, SPIDR, SPTBN1, SPTLC2, SRBD1, SRGAP1, SRPK2, SRRM2, SSR2, ST6GAL2, STAT5B, STIM1, STIP1, STYXL1, SUPT3H, SVIL, TAF1, TAF3,
TAGLN2, TASOR2, TBC1D5, TBL1XR1, TCF12, TCF7L2, TEAD1, TGFBR2, THADA, TJP1, TK1, TKT, TLN2, TM4SF4, TMED10, TMEM65, TMOD3, TMSB10, TMSB4X, TNFAIP8, TNRC6A, TOP2A, TOPBP1, TPD52, TPI1,
TPR, TPX2, TRAM1, TRAP1, TRAPPC9, TRIM28, TSC22D1, TSEN2, TUBA1B, TUBB, TUBB4B, TUBD1, TUBGCP5, TUT7, TXNRD1, U2SURP, UBAC2, UBB, UBE2D2, UBR5, UBTF, URI1, USP15, VAPA, VIM,
VKORC1L1, VPS13A, VPS37A, VPS72, VTI1A, WDR43, WDR70, WWC1, YWHAE, YWHAQ, ZBTB20, ZC3HAV1, ZEB1, ZFHX3, ZFR, ZMAT4, ZMYM4, ZNF146, ZNF207, ZNF407, ZNF638, ZNF780B, ZNRF3, ZRANB3
